# CRISPLD1

Organism: Homo sapiens
Source: CM4AI KOLF21J CRISPRi Gene Perturbation Atlas, Harmonizome

Up-regulated genes (235):
FSHR, GMCL1, AJM1, RSPH10B2, SFRP4, TGM1, SPMIP2, SLC9A2, CTRL, VSTM2A, BRICD5, PRDM1, ENPP2, SOX30, FOLR1, CRTAM, SPATA33, PHOX2A, CX3CL1, HNF1A, MICB, C17orf114, CLEC20A, PRPH2, CLDN16,
TMIGD3, GPR68, LRRIQ4, LTB, SPDYE11, OPN1SW, PLPP4, MAST4, SCUBE2, ZIC4, SLC17A3, SPACDR, STRC, NLRP3, GNRHR, NOL11, PIERCE1, FLACC1, CCL5, CCT5, CLEC4A, GPR87, APLNR, MON1A, EPHX4,
PLCB4, ARR3, CALR3, SETD1A, PLA2G2A, CFL1, ZNF658, GOLGA6A, IL5, CLNK, BRAT1, MEST, CAPN9, OXNAD1, ZBED6, SLC52A1, METTL13, IL23A, H2AC8, CSNK2A3, RASAL3, SPATA9, CASTOR2, QDPR, WDR93,
SCGB3A1, ITPKA, ERFL, ZNF433, KCNK7, SPINT3, TEKTL1, PLB1, GNA15, HGF, ADCY4, ICAM1, SMKR1, INHBC, REN, CCR1, ZBTB12, SMIM17, SLC6A13, LRRC24, OR10A3, ALOX15B, RHOC, TTLL2, NUTM2B,
CD6, ELL3, H1-8, CD226, TAS2R41, COLQ, TMED8, EIF2S3B, AOC1, AANAT, SKOR2, FGL1, GSTT2, SRRM5, INSM1, TTLL9, PTPN7, MAJIN, PLD6, GPRC6A, RELN, F7, THEM5, NDUFS6, GNB3,
UFC1, TRPC6, MBOAT1, RARRES2, CD300LG, HNF1B, KLC1, KANSL3, SLC22A25, GLIPR1L2, GPR146, SAMD11, BAAT, HK1, MAU2, PHF24, PRPSAP2, OR52H1, PSMA7, MUSK, NCCRP1, DCAF12L2, CATSPERT, RHOJ, MYO7A,
LURAP1L, ZNF672, CYP27B1, CHRNA10, GPR78, PKP1, EPOP, CDC20B, CORIN, SLC2A9, CHRNA1, PDE6C, CYP2C19, LUC7L2, FAM110D, PKNOX1, MRPS27, FBXO40, IL1R1, IL4I1, GPRASP3, CD72, WFDC13, CCDC14, KCNIP3,
CDHR4, DRC12, COL8A1, BBS5, FLT3LG, PCDHGA11, HCRTR1, FAM151A, CYP3A43, IL32, LTBP2, TEKT2, PCYOX1L, SCARF1, DAW1, TCEAL4, GLYATL1B, IZUMO3, ESR1, IQCN, OR51I2, BTNL9, MAP1LC3B, CLDN5, MYH11,
EGR3, LYNX1, TOR4A, TMPRSS11E, MDGA1, C2orf78, KIAA1143, SSPN, SPRR2F, ZFP62, FIBIN, CPLX3, SRPX2, CSPG4, CIST1, MYOT, SLC6A3, CSTL1, PLK5, PCDHGA2, OXT, SRBD1, CALCB, NEU4, CLCA4,
FABP12, TOMT, RDX, SDF2L1, SH2D3A, EGR2, MAGEB17, DOK7, C2CD2L, PCDHGB4
